succinylsulfathiazole
Homo sapiens, DSigDB

Evidence: expression signature from Connectivity Map microarrays

Down in HL60 cells (32):
NUDT21 CLIC4 XPO7 ATP13A3 CCNE2 PICALM ITGA4 SERPINB10 NEK2 BUB1 EXOC5 PAPOLA MCM4 CDV3 LMAN1 DHX9 NXT2 CAPRIN1 GTF2I SLC25A40 SOS2 DDX3X PSAT1 ATP6V1A COPA
SMARCA4 LYST ERLIN1 FLI1 ADAM10 SPTLC1 CHD1L

Up in HL60 cells (2):
SF3A2, SLC6A8

Down in PC3 cells (30):
- HSP90B1 (heat shock protein 90 beta family member 1)
- PRRC2C (proline rich coiled-coil 2C)
- IK (IK cytokine)
- EEA1 (early endosome antigen 1)
- TWF1 (twinfilin actin binding protein 1)
- ERAP1 (endoplasmic reticulum aminopeptidase 1)
- EFEMP1 (EGF-like fibulin extracellular matrix protein 1)
- ANOS1 (anosmin 1)
- TFG (trafficking from ER to golgi regulator)
- BLVRA (biliverdin reductase A)
- NUCKS1 (nuclear casein kinase and cyclin dependent kinase substrate 1)
- ENO1 (enolase 1)
- ANKRD12 (ankyrin repeat domain 12)
- EIF5B (eukaryotic translation initiation factor 5B)
- PGK1 (phosphoglycerate kinase 1)
- EEF1E1 (eukaryotic translation elongation factor 1 epsilon 1)
- ZNF200 (zinc finger protein 200)
- UTP18 (UTP18 small subunit processome component)
- RAB2A (RAB2A, member RAS oncogene family)
- EEF1D (eukaryotic translation elongation factor 1 delta)
- GRSF1 (G-rich RNA sequence binding factor 1)
- VDAC3 (voltage dependent anion channel 3)
- TCF3 (transcription factor 3)
- RPAIN (RPA interacting protein)
- DHX29 (DExH-box helicase 29)
- TMCO6 (transmembrane and coiled-coil domains 6)
- NCKAP1 (NCK associated protein 1)
- VCAN (versican)
- RHEB (Ras homolog, mTORC1 binding)
- ATP6V0E1 (ATPase H+ transporting V0 subunit e1)

Up in PC3 cells (30):
ADCY8 ARHGDIA BCL2L1 CALR CCL5 CNOT3 DSPP FAM149A FGFR2 FLT3LG GNRH1 GRM8 HMGA1 HOXD13 HPR IMPG1 KCNQ1OT1 MAZ MSMB NHERF2 PAX8 PBRM1 PHLDA1 PTGER3 PXN
SLC11A1 TFAP2A TLN1 YWHAE ZNF81
